Set: CPC006 HT29 6H-bms-536924-11.1
Species: Homo sapiens
Database: Enrichr library LINCS L1000 Chem Pert
Set type: genes differentially expressed after treatment with a drug or compound
Resource: https://clue.io/

Up-regulated or higher (62):
- EI24 (EI24 autophagy associated transmembrane protein)
- GTF2H3 (general transcription factor IIH subunit 3)
- CALU (calumenin)
- CAPN10 (calpain 10)
- FGFR1 (fibroblast growth factor receptor 1)
- EFCAB14 (EF-hand calcium binding domain 14)
- DNAH6 (dynein axonemal heavy chain 6)
- ESM1 (endothelial cell specific molecule 1)
- ARHGEF15 (Rho guanine nucleotide exchange factor 15)
- USB1 (U6 snRNA biogenesis phosphodiesterase 1)
- CDHR1 (cadherin related family member 1)
- RAP1GAP (RAP1 GTPase activating protein)
- WASHC3 (WASH complex subunit 3)
- GATA1 (GATA binding protein 1)
- CCND2 (cyclin D2)
- ANKRD12 (ankyrin repeat domain 12)
- ALDH18A1 (aldehyde dehydrogenase 18 family member A1)
- CBLL1 (Cbl proto-oncogene like 1)
- CCNC (cyclin C)
- ARHGEF5 (Rho guanine nucleotide exchange factor 5)
- TRPM3 (transient receptor potential cation channel subfamily M member 3)
- EP300 (EP300 lysine acetyltransferase)
- DHRS12 (dehydrogenase/reductase 12)
- ADARB1 (adenosine deaminase RNA specific B1)
- CLEC4A (C-type lectin domain family 4 member A)
- BIRC2 (baculoviral IAP repeat containing 2)
- VAV3 (vav guanine nucleotide exchange factor 3)
- GNAI2 (G protein subunit alpha i2)
- CD81 (CD81 molecule)
- HK1 (hexokinase 1)
- DST (dystonin)
- ACTB (actin beta)
- CAPN1 (calpain 1)
- AGK (acylglycerol kinase)
- CYP1A2 (cytochrome P450 family 1 subfamily A member 2)
- GPLD1 (glycosylphosphatidylinositol specific phospholipase D1)
- ADCY3 (adenylate cyclase 3)
- C2CD2L (C2CD2 like)
- ASCL2 (achaete-scute family bHLH transcription factor 2)
- CHKB (choline kinase beta)
- NTRK2 (neurotrophic receptor tyrosine kinase 2)
- EBP (EBP cholestenol delta-isomerase)
- CLN3 (CLN3 lysosomal/endosomal transmembrane protein, battenin)
- CRYZ (crystallin zeta)
- CCNA2 (cyclin A2)
- ARG2 (arginase 2)
- GRK6 (G protein-coupled receptor kinase 6)
- BTF3P11 (basic transcription factor 3 pseudogene 11)
- DUSP7 (dual specificity phosphatase 7)
- ABI2 (abl interactor 2)
- CRH (corticotropin releasing hormone)
- HCCS (holocytochrome c synthase)
- CASC3 (CASC3 exon junction complex subunit)
- LINC03124 (long independently transcribed non-coding RNA 3124)
- CASKIN2 (CASK interacting protein 2)
- ARID5B (AT-rich interaction domain 5B)
- ARFGEF1 (ARF guanine nucleotide exchange factor 1)
- ERLIN1 (ER lipid raft associated 1)
- ASCL3 (achaete-scute family bHLH transcription factor 3)
- CALCRL (calcitonin receptor like receptor)
- TSKU (tsukushi, small leucine rich proteoglycan)
- ATP2C1 (ATPase secretory pathway Ca2+ transporting 1)

Down-regulated or lower (115):
- ABHD2 (abhydrolase domain containing 2, acylglycerol lipase)
- ACRV1 (acrosomal vesicle protein 1)
- ACSBG1 (acyl-CoA synthetase bubblegum family member 1)
- ADAM23 (ADAM metallopeptidase domain 23)
- AGFG1 (ArfGAP with FG repeats 1)
- AGFG2 (ArfGAP with FG repeats 2)
- AIF1 (allograft inflammatory factor 1)
- AIP (AHR interacting HSP90 co-chaperone)
- AKR1B1 (aldo-keto reductase family 1 member B)
- ALX3 (ALX homeobox 3)
- AMACR (alpha-methylacyl-CoA racemase)
- ANKEF1 (ankyrin repeat and EF-hand domain containing 1)
- ANKLE2 (ankyrin repeat and LEM domain containing 2)
- ANKRA2 (ankyrin repeat family A member 2)
- APOC2 (apolipoprotein C2)
- ARF1 (ARF GTPase 1)
- ARHGAP25 (Rho GTPase activating protein 25)
- ATP2B2 (ATPase plasma membrane Ca2+ transporting 2)
- ATP2C1 (ATPase secretory pathway Ca2+ transporting 1)
- AURKA (aurora kinase A)
- BATF (basic leucine zipper ATF-like transcription factor)
- BHLHE40 (basic helix-loop-helix family member e40)
- BLTP2 (bridge-like lipid transfer protein family member 2)
- BPI (bactericidal permeability increasing protein)
- CA4 (carbonic anhydrase 4)
- CABIN1 (calcineurin binding protein 1)
- CARMIL1 (capping protein regulator and myosin 1 linker 1)
- CCN2 (cellular communication network factor 2)
- CCPG1 (cell cycle progression 1)
- CDC40 (cell division cycle 40)
- CDC42EP2 (CDC42 effector protein 2)
- CDH6 (cadherin 6)
- CHI3L2 (chitinase 3 like 2)
- CHMP6 (charged multivesicular body protein 6)
- CLPTM1 (CLPTM1 regulator of GABA type A receptor forward trafficking)
- CNTRL (centriolin)
- COBLL1 (cordon-bleu WH2 repeat protein like 1)
- CSRNP2 (cysteine and serine rich nuclear protein 2)
- CSRP2 (cysteine and glycine rich protein 2)
- CTNNA1 (catenin alpha 1)
- CYP27B1 (cytochrome P450 family 27 subfamily B member 1)
- DDIT4 (DNA damage inducible transcript 4)
- DDX6 (DEAD-box helicase 6)
- DEPDC5 (DEP domain containing 5, GATOR1 subcomplex subunit)
- DHRS9 (dehydrogenase/reductase 9)
- DICER1 (dicer 1, ribonuclease III)
- DIP2C (DIP2 acetate--CoA ligase C (putative))
- DLEC1 (DLEC1 cilia and flagella associated protein)
- DNAL4 (dynein axonemal light chain 4)
- DPP6 (dipeptidyl peptidase like 6)
- DRC4 (dynein regulatory complex subunit 4)
- DSCC1 (DNA replication and sister chromatid cohesion 1)
- DSG2 (desmoglein 2)
- DTNA (dystrobrevin alpha)
- DUS4L (dihydrouridine synthase 4 like)
- DYNC1I1 (dynein cytoplasmic 1 intermediate chain 1)
- EDA (ectodysplasin A)
- EED (embryonic ectoderm development)
- EIF4E2 (eukaryotic translation initiation factor 4E family member 2)
- ENDOU (endonuclease, poly(U) specific)
- EPO (erythropoietin)
- F2R (coagulation factor II thrombin receptor)
- FAM149B1 (family with sequence similarity 149 member B1)
- FAM153A (family with sequence similarity 153 member A)
- FASLG (Fas ligand)
- FGF5 (fibroblast growth factor 5)
- FHL1 (four and a half LIM domains 1)
- FLNB (filamin B)
- FOLR1 (folate receptor alpha)
- FOXO1 (forkhead box O1)
- FRMD4B (FERM domain containing 4B)
- FTCD (formimidoyltransferase cyclodeaminase)
- FUBP3 (far upstream element binding protein 3)
- GABRE (gamma-aminobutyric acid type A receptor subunit epsilon)
- GABRQ (gamma-aminobutyric acid type A receptor subunit theta)
- GABRR2 (gamma-aminobutyric acid type A receptor subunit rho2)
- GAD1 (glutamate decarboxylase 1)
- GART (phosphoribosylglycinamide formyltransferase, phosphoribosylglycinamide synthetase, phosphoribosylaminoimidazole synthetase)
- GBP1 (guanylate binding protein 1)
- GNA11 (G protein subunit alpha 11)
- GRAMD4 (GRAM domain containing 4)
- GRM2 (glutamate metabotropic receptor 2)
- HDAC6 (histone deacetylase 6)
- HGFAC (HGF activator)
- HINT1 (histidine triad nucleotide binding protein 1)
- HLA-DRA (major histocompatibility complex, class II, DR alpha)
- LGI2 (leucine rich repeat LGI family member 2)
- LGR4 (leucine rich repeat containing G protein-coupled receptor 4)
- LPGAT1 (lysophosphatidylglycerol acyltransferase 1)
- MRPL19 (mitochondrial ribosomal protein L19)
- NAXD (NAD(P)HX dehydratase)
- NIPSNAP2 (nipsnap homolog 2)
- NOS3 (nitric oxide synthase 3)
- NPC1 (NPC intracellular cholesterol transporter 1)
- NPR2 (natriuretic peptide receptor 2)
- NRAS (NRAS proto-oncogene, GTPase)
- PRPF18 (pre-mRNA processing factor 18)
- PRR16 (proline rich 16)
- PSMG1 (proteasome assembly chaperone 1)
- RGS10 (regulator of G protein signaling 10)
- RUVBL1 (RuvB like AAA ATPase 1)
- RXYLT1 (ribitol xylosyltransferase 1)
- SESN1 (sestrin 1)
- SH3BP5 (SH3 domain binding protein 5)
- SMNDC1 (survival motor neuron domain containing 1)
- SPEN (spen family transcriptional repressor)
- TIMM9 (translocase of inner mitochondrial membrane 9)
- TNIP1 (TNFAIP3 interacting protein 1)
- TRIB1 (tribbles pseudokinase 1)
- TRMT13 (tRNA methyltransferase 13)
- TSPAN4 (tetraspanin 4)
- URI1 (URI1 prefoldin like chaperone)
- XPO7 (exportin 7)
- YJU2 (YJU2 splicing factor homolog)
- ZBTB3 (zinc finger and BTB domain containing 3)
